methylprednisolone 6741 rat GSE490 sample 3672
Rattus norvegicus, Enrichr library Drug Perturbations from GEO

Study: GSE490
Set type: genes differentially expressed after treatment with a drug or compound
Resource: http://www.ncbi.nlm.nih.gov/geo/

Up-regulated or higher (337):
Abcb4 Abcd3 Acaa2 Acadl Acadm Acads Acadvl Acta2 Actn2 Adcy2 Agtpbp1 Aifm1 Ak3 Aldh1a1 Aldh1a7 Aldh2 Aldh6a1 Alpl Ampd1 Ap4s1 App Asb2 Asph Atp2a1 Atp2a2
Atp5f1b Atp5f1e Atp5pf Atp6v0c Atp6v1c1 Auh Bag6 Bhlhe41 Bin1 Bsg C1qbp C4b Ca3 Calm2 Capn3 Capns1 Cav1 Cbfb Ccdc124 Ccng1 Cd36 Cdc42ep3 Cish Ckmt2 Clta
Cnbp Colq Cox5a Cox5b Cox6a2 Coxfa4 Csde1 Csnk1d Cst3 Ctbp1 Cux1 Cxcr1 Cyp4f6 Dbi Dcaf6 Dctn1 Ddx3x Decr1 Des Dhrs7c Dnaja2 Dnajb5 Drd3 Dusp1 Dync1h1
Dynlrb1 Ech1 Egln3 Ehmt2 Eif2b2 Eif3d Eif4a2 Eif4ebp1 Eif5b Etfa Fabp6 Fhip2a Fhip2b Flot1 Flot2 Fos Foxn3 G6pd Gabarap Gabarapl2 Gamt Gapdh Glul Gmpr Gnas
Gng11 Golga2 Got2 Gpx4 Gsk3a Gyg1 Hadha Hadhb HBA1 Hdlbp Helz Hibadh Hikeshi Hk2 Hmga1 Hnrnpab Hnrnpf Hp Hras Hspa1a Hspe1 Idh3g Ifitm3 Ifrd1 Igf2
Igfbp6 Il15 Ipo7 Isoc2b Ivd Jph2 Jtb Jup Kat5 Kcnc4 Kcnj11 Kif13a Klc1 Klf9 Klhdc3 Larp1b Ldha Lgals3bp Lipe Hbbl1 LOC100361879 Rps24l7 RT1-T24-4 Ndufs6 LOC680324
Rpl32l3 Lyz2 Mafk Map1lc3a Mapk14 Mapk6 Mapkapk3 Mdh1 Mdh2 Metap2 mt-Co3 mt-Nd1 Mtarc2 Mtch2 Mtdh Muc17 Mybpc1 Mybph Mycbp2 Myh1 Myh4 Myl1 Myl11 Mylk2 Myoc
Naca Napa Ndufa5 Ndufa8 Ndufa9 Ndufb11 Ndufb2 Ndufb4 Ndufs7 Ndufv2 Ndufv3 Neb Nek7 Neu2 Nexn Nfyc Nnt Nol3 Nphp1 Nr1d1 Nr1d2 Nr4a1 Olr1469 OLR1696 Pabpc4
Paics Pdha1 Pdk2 Pdp1 Pdyn Pgam1 Pgam2 Pgm1 Phb2 Pik3cd Pitpna Pkm Plpp1 Pmepa1 Ppm1a Ppm1b Ppp1cb Ppp1cc Ppp1r1a Ppp2ca Ppp2cb Ppp2r5a Ppp3ca Prdx3 Prdx6
Prkag1 Prkcg Psap Psma6 Psma7 Psmb6 Psmd2 Psme1 Ptgir Ptms Ptov1 Ptp4a1 Ptp4a2 Pygm Rab5b Rabac1 Rack1 Raf1 Adissp C7h22orf23 RGD1562378 Cd36l1 Rheb Rhoj Rpl10a
Rpl11 Rpl15 Rpl17 Rpl17-ps1 Rpl19 Rpl22 Rpl23 Rpl24 Rpl30 Rpl31 Rpl36 Rpl39 Rpl9 Rplp0 Rplp2 Rps11 Rps12 Rps14 Rps15 Rps19 Rps3a Rps5 Rps6 Rps8 Rrad
Rraga RT1-A2 RT1-CE12 RT1-CE16 Rxrg Schip1 Scn1b Sdha Sh2b2 Slc16a3 Slc25a30 Slc25a4 Slc25a51 Slc28a2 Slc2a4 Slc37a4 Slc41a3 Slc6a8 Smpx Snrnp70 Snrpn Sod3 Spop Stx4 Sult1a1
Svil Synpo Taf6 Tcp11l2 Tmem255b Tnfrsf1a Tnni2 Tnnt3 Tom1l2 Tpi1 Trip10 Tst Ttc3 Tuba1a Tufm Txn2 Txnip Uaca Ubald1 Ubc Ube2b Ube2g1 Ube2j2 Ucp2 Uqcr11
Uqcrfs1 Usp19 Vamp2 Vdr Vezf1 Vps52 Ybx1 Ybx3 Zfand6 Zfp36 Zhx2 Znrf1

Down-regulated or lower (263):
Paip1, Mpc1, Myh7, Adk, Tubb5, Eno3, S100a4, Rab11fip3, Ucp3, Prkar1a, Cd9, G0s2, Slc29a1, Psmc3, Tfrc, Tnnt2, Stmn1, Ndufb3, mt-Nd5, Echs1, Psmc1, Dlk1, Rps18, Cd82, Fabp3,
Arhgap25, Cd74, Anxa1, Ctsd, Pgk1, H19, Vim, Pdia3, Dynll1, Pkia, Cap2, H1f0, Col1a1, Cox6b1, Gng5, Csrp3, Myl4, Zfp106, Ankrd1, Eif2s3, RT1-Ba, Selenow, Gstk1, Mt1a, Eif4e2,
Lta4h, Thbs4, Pnrc2, Mfge8, Eef1a1l2, Rab7a, Hspa8, Slc16a1, Nudt4, Myl12a, Mt2, Ywhaz, Rpl13a, Rps17, Tecr, Cox7b, LOC100362049, mt-Atp6, Rps21, Cacna2d1, Myadm, Capza2, Cyc1, LOC257642, Hspb1,
Gdi2, Timm17a, Sparc, Ctsk, Ndufs1, Snrpb, Casq1, Loxl1, Map2k6, Emb, Stat5b, Ptpn3, LOC688090, Dlst, Smad3, Nsfl1c, Tuba1b, Calr, Rpl28, Slc25a3, Lamtor1, Anxa2, Ppib, Mgst3, Tmem59,
Rps10, Sdcbp, Aldoa, Postn, LOC100363106, Jun, Cpt1b, Cd24, Btg2, Cox4i1, Id3, Aprt, Myh3, Klk1, B2m, Lgals1, Tcn2, Ppp6c, LOC100363434, Eef1g, Serpine2, Cox6a1, Ndufa3, Emp1, Vps29,
Bgn, Hnrnpu, Grn, Ctsl, Pebp1, mt-Co2, Ldhb, Tuba4a, Fn1, Itgb1, Tcta, Ppp1ca, Pdk4, Lamc1, S100a10, RGD1562409, Hspa9, Cd63, Crp, Ftl1, Uqcrc2, Sdhaf2, Rpl6, Padi2, Rpl19l4,
Myh6, Hsd11b1, Tnni1, mt-Nd2, Cox7a2l, Micos13, Col3a1, Ltbp1, Ndufb9, Cacng1, Lum, Pdlim3, Ppia, LOC100366233, Cited2, Col1a2, Akt2, Atp5f1d, Ctsb, RT1-Cl, Atp5pd, Atp6v1f, Pfkm, Fau, Ptma,
Acsl6, Rpl23a-ps20, Clu, Ndufab1, Psma3, Myl2, Got1, Cpq, Ckm, Rpsa, Rpl3, Rps2, Atp5po, Rpl12, Mmp14, Atp5mc2, Mgp, Rps26, Pcna, Atp1b1, Magt1, mt-Cytb, Zfp394, Morf4l2, Dnaja1,
Eno1, Pdlim1, Myf6, Myh8, Gm2a, Stip1, Vcp, Psmc2, Map3k12, Dnpep, Pik3ip1, Ndufc1, Park7, Vdac1, Slc25a11, Ppp2r1a, Hspb6, Coa5, Cxcl14, Hmgb2l2, Rpl10, Clcn1, Rpl29, Col5a2, Akr1b1,
RT1-CE15, Rpl26, Atp6ap1, Oaz1, Ldb3, Actb, Arf1, Cpe, Rab10, Rab1b, Myl3, Ndufb5, Zfp36l1, Tmbim6, Higd2a, Ndufs8, Ndufb8, Psmd11, Tuba1c, Acta1, Ppp3r1, Chrna1, Flnc, Anxa5, Fxyd1,
Cd151, Atp5f1c, Actc1, Psmb5, Rpl12l2, Tubb4b, Apoe, Hmgb1-ps33, Nedd4, Cox7a2, Tmsb4x, Tmsb10, Eef2
